Organism: Homo sapiens
Source: Enrichr library LINCS L1000 Chem Pert
Set type: genes differentially expressed after treatment with a drug or compound
Resource: https://clue.io/

Up-regulated or higher (64):
- CDK2 (cyclin dependent kinase 2)
- GYS1 (glycogen synthase 1)
- THRA (thyroid hormone receptor alpha)
- MISP (mitotic spindle positioning)
- ANGPT1 (angiopoietin 1)
- CCND2 (cyclin D2)
- CACNB1 (calcium voltage-gated channel auxiliary subunit beta 1)
- DNAJC9 (DnaJ heat shock protein family (Hsp40) member C9)
- BAX (BCL2 associated X, apoptosis regulator)
- SCP2 (sterol carrier protein 2)
- ARF4 (ARF GTPase 4)
- ABCC6 (ATP binding cassette subfamily C member 6)
- CXCR1 (C-X-C motif chemokine receptor 1)
- KCND3 (potassium voltage-gated channel subfamily D member 3)
- ATP6V0C (ATPase H+ transporting V0 subunit c)
- CLINT1 (clathrin interactor 1)
- CFAP45 (cilia and flagella associated protein 45)
- GREM2 (gremlin 2, DAN family BMP antagonist)
- CACNA1D (calcium voltage-gated channel subunit alpha1 D)
- CA12 (carbonic anhydrase 12)
- ZP2 (zona pellucida glycoprotein 2)
- XBP1 (X-box binding protein 1)
- CD164 (CD164 molecule)
- ACSL5 (acyl-CoA synthetase long chain family member 5)
- FCER1G (Fc epsilon receptor Ig)
- CHRDL1 (chordin like 1)
- MSH6 (mutS homolog 6)
- ART3 (ADP-ribosyltransferase 3 (inactive))
- CDC14A (cell division cycle 14A)
- ZNHIT1 (zinc finger HIT-type containing 1)
- CCL5 (C-C motif chemokine ligand 5)
- CDKN2A (cyclin dependent kinase inhibitor 2A)
- ATAT1 (alpha tubulin acetyltransferase 1)
- RPL39L (ribosomal protein L39 like)
- NOTCH1 (notch receptor 1)
- ZNF93 (zinc finger protein 93)
- ANK2 (ankyrin 2)
- FRMD8 (FERM domain containing 8)
- CRB1 (crumbs cell polarity complex component 1)
- GNB5 (G protein subunit beta 5)
- CLPX (caseinolytic mitochondrial matrix peptidase chaperone subunit X)
- BUB1 (BUB1 mitotic checkpoint serine/threonine kinase)
- TMEM258 (transmembrane protein 258)
- AAGAB (alpha and gamma adaptin binding protein)
- ABL1 (ABL proto-oncogene 1, non-receptor tyrosine kinase)
- ATG12 (autophagy related 12)
- NUDT9 (nudix hydrolase 9)
- CACYBP (calcyclin binding protein)
- CRK (CRK proto-oncogene, adaptor protein)
- PRY (PTPN13 like Y-linked)
- CASQ2 (calsequestrin 2)
- ADAMTS2 (ADAM metallopeptidase with thrombospondin type 1 motif 2)
- CDK1 (cyclin dependent kinase 1)
- HEXIM1 (HEXIM P-TEFb complex subunit 1)
- ATP2A3 (ATPase sarcoplasmic/endoplasmic reticulum Ca2+ transporting 3)
- ZRSR2 (zinc finger CCCH-type, RNA binding motif and serine/arginine rich 2)
- CASP6 (caspase 6)
- CLDN18 (claudin 18)
- ARID1A (AT-rich interaction domain 1A)
- ERG28 (ergosterol biosynthesis 28 homolog)
- ZPBP (zona pellucida binding protein)
- ARHGAP28 (Rho GTPase activating protein 28)
- CA5BP1 (carbonic anhydrase 5B pseudogene 1)
- NAXD (NAD(P)HX dehydratase)

Down-regulated or lower (42):
ABHD5, ACLY, ALDH3A1, ALDH3A2, ATF1, B9D2, BNIP3, CASP1, CNMD, CNOT3, CNOT8, CNPPD1, COCH, CTRB2, EID1, GAPVD1, GAS2, GM2A, GNAI3, HSPG2, IER3IP1, IFI44L, IFNA14, IKBKE, IL22RA1,
IL27RA, IMPDH1, KCNQ2, MCUR1, NFATC4, NPM1, NPM3, NPY, OGT, PAPPA2, PATJ, PHC1, PRDM5, PTPRC, USP7, WASHC3, YIPF1

Set: CPC013 VCAP 24H-BRD-K23657553-10.0
